Perturbed factor: Gata5 (DataSet_11_051)
Species: Mus musculus
Database: KnockTF
Method: differential expression after knockdown or knockout of a transcription factor or cofactor; direction is not given

Most changed genes, in the source's order (500):
Crisp1, Hspa1b, Hsph1, Hspa1a, Apoe, Trim30d, Pate4, Rabac1, Stip1, Gnb2, Cirbp, Spink8, Cyp1a1, Ddx3y, Bsg, Lrat, Xist, Pecam1, Upk3b, Defb2, Rbp1, Rasip1, Mfap4, Lrrn4, Manf,
Gm8369, Trim34a, Cd34, Ap2s1, Ssr2, Tmem243, Svs4, Hspa8, Cyp4a12a, Scube2, Dnaja1, Cldn18, Hsp90ab1, Wfdc15b, Ttr, Plcxd3, Chordc1, Tlr1, D830026I12Rik, Gria1, Atf5, Cdc42bpb, Ppp1ca, Emcn, Msln,
Drap1, Adamdec1, Mapkapk2, Vasp, Lgmn, Eif2s3y, Pum1, Phf10, Btla, Matn4, Lgals9, Rin2, Map7d1, Cdkn1a, Stbd1, Gabarap, Thbs3, Aldh1a2, Cyp26b1, Bpifa1, Ctsz, Slfn4, Aqp1, Tie1, Rnf125,
Ahsa2, Blcap, Arrb1, Myh7, Npc1, Rhox4b, Egr1, Ppbp, Kctd10, Ccdc117, H2-Ab1, Serpina7, Muc1, Klhl29, Gm1976, Hspa12b, Cacybp, Npr3, Ccl17, Cd19, Ltbp4, Rnf167, Gm9776, Fga, Akr1b7,
Eif5a, Gp1bb, Mlf2, B4galt4, Cxcr4, Aamp, Slc6a20a, Mis12, Pcdh17, Slc29a1, H2-Ob, Cd48, Sh3gl3, Bnc1, Ago2, Sftpb, Ccdc25, Ppp4c, A630001G21Rik, Ubxn1, Nr1d1, Gpihbp1, Gpx3, Hsp90b1, Ranbp9,
Ccdc62, Timm13, Shank3, 4930426D05Rik, Chtf8, Tppp3, Zcchc24, Synm, Hspd1, Pprc1, Ddit4, P4hb, Tfec, Crispld1, Ctsd, Nudt3, Itgb1bp1, Fn1, Trim12a, Nfe2l1, Cct7, Fxyd1, Rps14, Kars1, Pdpk1,
Smagp, Fam13a, Nt5dc2, Pank3, Dhtkd1, Prmt5, Mkks, Ltf, AW209491, Nr1h3, Rnf216, Acin1, Mrps18a, Cdr2, Kdm5d, Cdh26, Cuzd1, Tecr, Rhog, Hspa4l, Gprin3, Ptp4a2, Bag3, Swi5, Ptpn20,
Reg3g, Myl9, Cyp2c29, Pmepa1, Mgl2, Ms4a4c, Klf2, Defb1, Phax, Lysmd3, Actb, Bank1, Plxnb2, Rock2, Klra18, Psap, Ube2c, Galnt18, 2810433D01Rik, Skic2, Sfrp2, Nrgn, Lst1, Slc4a2, Sp3,
Pamr1, Serpinh1, Mettl24, Grap, Ang, Alox12, Atp6v1f, Pus7, 5430437J10Rik, Clec12b, Tgfb3, Uty, Carns1, Zkscan3, Hsp90aa1, Dnajc3, Rras, Tspan4, Tpd52l1, Creld2, Hspe1, Psmc5, Cbx6, Psma4, Por,
Tubb1, Hspb6, Uso1, Eif3b, Mta2, Elfn1, Gabarapl1, Nos3, Efcab7, Csrp1, Naca, Clec1b, Id1, Kif5b, Bmper, Luzp1, Cebpa, Zmym1, Zfand4, Ccnd2, Rras2, S1pr1, Atp5f1b, Cntn1, Nudt21,
Mxra8, Egflam, Cdkn2d, Klhl42, Spns1, Gpbp1, Wwtr1, Pfdn1, Bcam, Xtbd1, Tagln, Prkag3, Lrguk, Aspn, Ofd1, Irak2, Tmc6, Pih1d2, Dnajb1, Dapk1, Mrc1, Pcolce2, Cd74, Ccnt1, Cyp3a11,
Adap2, Mndal, Rpl18, Mgat2, Jup, Sft2d3, Znfx1, Dnttip2, Rps19, Lmo4, Fkbp2, Acvrl1, Pkp4, Tinagl1, Bicc1, Tnxb, Kctd14, Pkn2, Blk, Pf4, Phlda3, Col20a1, Alb, Blm, Hyal2,
Ubn1, Thbd, C1qc, Rsrc2, Fos, Slc38a5, Ube2s, Irgm2, Hilpda, Adamts20, Cd300lf, Hpcal4, Mir22hg, Poln, Git1, Nr3c2, Stard10, Bst2, Ppil6, Klf4, Klf11, Sat2, Sfmbt2, Npm1, Dll1,
Zc3h15, Chac1, Lrp4, Kat5, Fcgr3, Slc61a1, Stub1, Rapgef5, Atp6v1a, Scoc, Fbxo30, Plac8, Trp53bp2, Rab32, Ergic2, Tnfrsf25, Rpgr, Cldn23, Slc25a53, Cstad, F5, Serpina3m, Zfy2, Enpp5, Pkd1,
Plod2, H2-Q2, Htra4, Ctsw, Lap3, Myh14, Sertad2, Cldn25, Plin3, Gpc3, Mfap2, Zfp810, Adipoq, Camk1, Hspa5, Btg2, Rbmxl2, Smim13, Derl2, Defb42, Mcam, Naa16, Fcgrt, Rplp0, Dnajb14,
Galnt2, Rabggtb, Slc35d2, Cyp2c50, Rps3a1, Sult1d1, Brd2, Plch1, Sfpq, Timp4, 1810010H24Rik, Calcr, Fabp1, Dctn3, Nbeal1, Fblim1, Mbd1, Ces1f, Mtch1, Tnfrsf13c, Mrps6, Mef2a, Chka, Add1, Lman2,
Hspb1, Prex1, Apbb1, Gna14, C1ra, Klk13, Smarca2, Nsfl1c, Pld3, Scara3, Nell1, Mex3b, Igfbp2, Itga6, Cpeb1, Cmtm3, Fmo2, Elf2, Ms4a1, Tmem50a, Mafg, Ndrg2, Rpn2, Rhob, Per1,
Aldh5a1, Clca1, Zfpm2, Ap4m1, Psmd8, Nedd8, Mrpl18, Ehmt2, Sox11, Hc, Thy1, Hamp, Laptm4a, Tex11, Lyve1, Oplah, Eml1, Slc10a6, Kif13a, Dhrs1, Plec, Smarcc1, Cst3, Stard3nl, Ern2,
Kti12, Zc3h6, Flna, Gp2, Dctn1, Tmem40, Ccnl1, Zfp874a, Mthfd1, Slc38a6, Suz12, Ccnk, Maged1, Parp11, Banf1, Dnajb2, Trim30a, Ncoa5, Traf2, Morc4, Sybu, AI413582, Kcne2, Dbt, Gp1ba,
Igfbp3, Camk2n1, Cd300lb, Echs1, Zbtb20, Hexim1, Sipa1, Rbm28, Selp, Tk2, Efhc2, Casp4, Crim1, Tex26, Dusp11, Rdh11, St3gal2, Heph, Mgst2, Gpx4, Atp5f1e, Pitpna, Tnpo3, Pbdc1, Atraid
